Organism: Homo sapiens
Source: Enrichr library HDSigDB Human 2021
Set type: gene signatures collected for Huntington's disease research
Resource: https://www.hdinhd.org/

Genes (443):
TC2N GRIK1 APOBEC3F EEF2KMT NKX6-1 SLN RFX4 GRIN3A MDM2 SEMA3C ILDR2 CA10 LUM ARHGAP24 PRRG1 PODN PRKACB SCN9A RSPH4A INPP1 TTC6 EBF2 PI16 NIPAL2 ZCCHC24
CDH8 NTN1 SYNPO2 GFRA1 GDNF OGFRL1 ZNF557 S1PR3 CYP1B1 HNMT NACC2 HOXB5 FGF14 PCDHB13 CD109 FAM86B1 PAPPA TMOD1 ZBTB7C HSPB8 EFCC1 TNFRSF10D PRDM1 SPATA18 APOBEC3G
CNTNAP3 GPR155 DRAM1 HOXD10 VGLL3 RERG POSTN CDH10 DDC SLC7A2 CSRNP3 CNTNAP3B PCSK2 FST COL12A1 TAPT1 ELMOD1 LRRN3 CCN4 GNG11 EFNA5 AEN ECM2 MAB21L2 TMT1A
LYRM2 STK32A KCNIP1 ITPR2 DPH6 HOXA3 LHX5 ATP8B1 ZNF827 GBX2 HECW2 HOTAIRM1 PTCHD4 TIGAR APOBEC3D MCF2 SLC25A34 TFF3 ABI3BP CRHBP HOXA5 RAB27B B2M CDK6 GADD45A
KCNJ16 SV2C PTER MAML2 SPON1 ZIC4 ZPLD1 KLHL1 KCTD4 FAM135A ASPN EPS15 DUSP6 NTRK1 TP53 KCNIP4 MCC DIPK1A COL23A1 NTNG1 KDR COBLL1 SOX21 ENKUR HOXB6
FOXC1 APCDD1 GRHL3 SAMD5 PDE8B FGF1 TNFRSF10C ADSS2 SCN1A LGALS1 ANO5 SLC16A6 ZIC3 PPP1R1C CADM2 LUZP2 ART3 KCNJ2 TIMP4 KIF26B NECTIN4 SNX14 TLL2 RBPMS2 APC
XKR4 VWC2 SPATA6 ITGA1 ACER3 WWP1 EN1 IRAK1 LHX1 GPM6B EPDR1 AGFG1 MIMS2 ESRRG GREB1 LGR5 PCDHB8 FLRT3 TACR1 SIM2 SNTB1 TFPI SH3D19 TSTD1 SLC22A15
TMEM65 FGL2 FRZB SEMA6D CDKN1A NTRK2 NCAM2 ALCAM ACER2 VSX2 CLEC3B FAS PARP8 DTHD1 KCTD1 GPR137C RRM2B OGN HES2 SNX10 EMB TRPC1 LGI3 ME1 KITLG
ABCA8 NRG1 TMEM150A FOXA2 ZNF280D KLHL13 EDNRB SPARCL1 BORCS7 SGPP2 GPC6 HHIP OSBPL3 PCDHA9 CCDC90B HERC6 GALNTL6 TMEM190 RAB31 HOXA4 CAV2 PCDHA1 CD248 IFIT1B NOVA1
ALDH1L1 RGS4 LIF SOX21-AS1 SLC7A11 ZIC1 CCDC198 MYOM1 FOSL1 GPR37L1 ZNF780A TSPAN6 PCDH18 GRM1 GNG12 FAM86B2 CRYZ TENM2 CALCRL CNTNAP3C MAST4 NKX6-2 EDNRA IFIT1 RIPOR3
MCHR1 RYR3 ZNF790 ICOSLG PVT1 PGF CALN1 KLHL41 APOBEC3B CBLN2 LYPLAL1 HS6ST3 INKA2 IGSF10 ASAH1 PLP1 IRX5 PCSK1 CHST9 IMPACT SYTL2 APOBEC3H DNAI3 CRACDL ANKUB1
RHOQ PCDH17 TEX9 TLR4 LMX1B ARHGEF6 ABCG2 SMIM18 RGCC SLC17A6 CDH13 CA12 BBOX1 FDXR SESN1 RETREG1 ALDH5A1 CA13 ANGPT1 PTGER3 AGT PIEZO2 PARP14 ARHGAP18 PI15
HOXA10 LRRC49 PSCA DTX3L SLC24A1 PHLDA3 EVA1C NEURL2 ENPP2 CHRM3 ELAVL2 FOXF2 PGPEP1 ADAMTSL1 DIO3 PRR5L ANK3 ENTPD3 P2RY1 SHH HOXC12 DCHS2 NXT2 SYNC RANBP3L
SLC44A3 NRP1 DZIP3 ARHGAP31 CDH20 FOXP2 IAPP DIO3OS AQP4 ZNF469 IFIT2 CAV1 ARHGAP42 ADAM32 DCLK1 AMIGO2 CPEB2 SLC5A7 HOXB2 NPY2R PROKR1 CPQ ST8SIA1 CISD1 TMEFF2
NEBL PHYHIPL PDE1C BAX PCDHA3 JAM2 HS3ST5 PKIA CCL2 FAXC BCAT1 EDA2R CAVIN2 LRRK2 UBL3 PARP9 S100A16 PON2 CHODL NEFL DENR COL8A1 INPP5D NEGR1 PLCXD3
GDF10 TNFRSF10B APOL6 HAS2 ABCA1 CYTL1 ANGPTL2 SUSD1 EDIL3 HOXC9 HOXC6 PLD5 RNF32 AMPD3 ELK3 EGR1 GDF15 TTC34 SCRN3 KAT2B GREB1L SCN2A PDE3A RRAGB CEP126
SAT1 FA2H GLIPR2 KIAA0825 FAIM PAMR1 ZNF558 RFTN2 KCNG2 SCN4B CEBPZOS CASD1 SEMA5A CRISPLD1 LRP2 NPAS3 COL14A1 PCDHA2 TRIM9 TSPAN2 TP53INP1 IRX3 HOXB4 ZMAT3 EPPK1
ITGB8 HOXA2 SOX14 FOXB1 CTSO SPTSSB TNFRSF10A TNN GRIA4 LPAR6 ARHGEF4 SAMD9L FSIP2 BTG2 NDUFAF8 RPS6KA6 CD70 COXFA4L2

Gene set: Genes Down-Regulated In HD Vs Control iPSCs After 100 D Of Differentiation GSE109534
Study: GSE109534
